# CPC007 A549 6H-BRD-K58214070-10.0

Organism: Homo sapiens
Source: Enrichr library LINCS L1000 Chem Pert
Set type: genes differentially expressed after treatment with a drug or compound
Resource: https://clue.io/

Up-regulated or higher (87):
- AAMDC (adipogenesis associated Mth938 domain containing)
- ABCA4 (ATP binding cassette subfamily A member 4)
- AK2 (adenylate kinase 2)
- AKR1B1 (aldo-keto reductase family 1 member B)
- AMDHD2 (amidohydrolase domain containing 2)
- AP2S1 (adaptor related protein complex 2 subunit sigma 1)
- AQP1 (aquaporin 1 (Colton blood group))
- ARHGAP19 (Rho GTPase activating protein 19)
- ARHGAP22 (Rho GTPase activating protein 22)
- ARHGAP28 (Rho GTPase activating protein 28)
- ASRGL1 (asparaginase and isoaspartyl peptidase 1)
- ATP1A1 (ATPase Na+/K+ transporting subunit alpha 1)
- ATP2C1 (ATPase secretory pathway Ca2+ transporting 1)
- ATXN10 (ataxin 10)
- BBS4 (Bardet-Biedl syndrome 4)
- BCLAF1 (BCL2 associated transcription factor 1)
- BIRC2 (baculoviral IAP repeat containing 2)
- BTBD2 (BTB domain containing 2)
- CA14 (carbonic anhydrase 14)
- CACNG4 (calcium voltage-gated channel auxiliary subunit gamma 4)
- CACNG5 (calcium voltage-gated channel auxiliary subunit gamma 5)
- CARMIL1 (capping protein regulator and myosin 1 linker 1)
- CCDC22 (CCC complex scaffolding subunit CCDC22)
- CCHCR1 (coiled-coil alpha-helical rod protein 1)
- CEP76 (centrosomal protein 76)
- CHD8 (chromodomain helicase DNA binding protein 8)
- CIB2 (calcium and integrin binding family member 2)
- CLDN7 (claudin 7)
- COL1A1 (collagen type I alpha 1 chain)
- COPZ2 (coat protein complex I subunit zeta 2)
- CPD (carboxypeptidase D)
- CREB3L1 (cAMP responsive element binding protein 3 like 1)
- CRTC1 (CREB regulated transcription coactivator 1)
- CSF2RA (colony stimulating factor 2 receptor subunit alpha)
- CST6 (cystatin E/M)
- DHTKD1 (dehydrogenase E1 and transketolase domain containing 1)
- DR1 (down-regulator of transcription 1)
- DUSP5 (dual specificity phosphatase 5)
- EDA (ectodysplasin A)
- EIF1AX (eukaryotic translation initiation factor 1A X-linked)
- ELAVL1 (ELAV like RNA binding protein 1)
- EN1 (engrailed homeobox 1)
- EPHA7 (EPH receptor A7)
- EPS15 (epidermal growth factor receptor pathway substrate 15)
- FBXL12 (F-box and leucine rich repeat protein 12)
- FUT3 (fucosyltransferase 3 (Lewis blood group))
- GLP2R (glucagon like peptide 2 receptor)
- GLUL (glutamate-ammonia ligase)
- GPR22 (G protein-coupled receptor 22)
- GTF2H3 (general transcription factor IIH subunit 3)
- HACD3 (3-hydroxyacyl-CoA dehydratase 3)
- HADH (hydroxyacyl-CoA dehydrogenase)
- HEMK1 (HemK methyltransferase 1, mitochondrial release factors N(5)-glutamine)
- HIGD1B (HIG1 hypoxia inducible domain family member 1B)
- HNF4G (hepatocyte nuclear factor 4 gamma)
- HOMER2 (homer scaffold protein 2)
- HSPH1 (heat shock protein family H (Hsp110) member 1)
- IRS4 (insulin receptor substrate 4)
- ITPR1 (inositol 1,4,5-trisphosphate receptor type 1)
- JPT2 (Jupiter microtubule associated homolog 2)
- KIRREL1 (kirre like nephrin family adhesion molecule 1)
- KRT5 (keratin 5)
- LAP3 (leucine aminopeptidase 3)
- MMP1 (matrix metallopeptidase 1)
- NOL3 (nucleolar protein 3)
- NOS3 (nitric oxide synthase 3)
- NOTCH1 (notch receptor 1)
- NRF1 (nuclear respiratory factor 1)
- PAX4 (paired box 4)
- PCGF2 (polycomb group ring finger 2)
- PKLR (pyruvate kinase L/R)
- POU5F1P4 (POU class 5 homeobox 1 pseudogene 4)
- PSMA2 (proteasome 20S subunit alpha 2)
- PSMB8 (proteasome 20S subunit beta 8)
- PTK2B (protein tyrosine kinase 2 beta)
- PWP1 (PWP1 homolog, endonuclein)
- REEP5 (receptor accessory protein 5)
- REG1CP (regenerating family member 1 gamma, pseudogene)
- SLC5A6 (solute carrier family 5 member 6)
- SORBS3 (sorbin and SH3 domain containing 3)
- TLCD3A (TLC domain containing 3A)
- TRIM13 (tripartite motif containing 13)
- UTP14A (UTP14A small subunit processome component)
- XPNPEP1 (X-prolyl aminopeptidase 1)
- ZNF862 (zinc finger protein 862)
- ZSCAN5A (zinc finger and SCAN domain containing 5A)
- ZWINT (ZW10 interacting kinetochore protein)

Down-regulated or lower (90):
- SSTR3 (somatostatin receptor 3)
- MIIP (migration and invasion inhibitory protein)
- ABCE1 (ATP binding cassette subfamily E member 1)
- SLC29A1 (solute carrier family 29 member 1 (Augustine blood group))
- CD27 (CD27 molecule)
- ADI1 (acireductone dioxygenase 1)
- GRIN1 (glutamate ionotropic receptor NMDA type subunit 1)
- DCAF7 (DDB1 and CUL4 associated factor 7)
- BCAT2 (branched chain amino acid transaminase 2)
- HESX1 (HESX homeobox 1)
- ATP5MJ (ATP synthase membrane subunit j)
- NUS1P3 (NUS1 pseudogene 3)
- PLSCR2 (phospholipid scramblase 2)
- CACNA1I (calcium voltage-gated channel subunit alpha1 I)
- SRGN (serglycin)
- SRC (SRC proto-oncogene, non-receptor tyrosine kinase)
- BAD (BCL2 associated agonist of cell death)
- GTF2E2 (general transcription factor IIE subunit 2)
- SLC22A1 (solute carrier family 22 member 1)
- RPL18 (ribosomal protein L18)
- RNASEH2A (ribonuclease H2 subunit A)
- SOX11 (SRY-box transcription factor 11)
- CAPN1 (calpain 1)
- CALU (calumenin)
- PLOD2 (procollagen-lysine,2-oxoglutarate 5-dioxygenase 2)
- KLK13 (kallikrein related peptidase 13)
- ALDOA (aldolase, fructose-bisphosphate A)
- FAM174B (family with sequence similarity 174 member B)
- PPP2R5D (protein phosphatase 2 regulatory subunit B'delta)
- BCAP29 (B cell receptor associated protein 29)
- PPP1R7 (protein phosphatase 1 regulatory subunit 7)
- SLC38A6 (solute carrier family 38 member 6)
- AGPAT1 (1-acylglycerol-3-phosphate O-acyltransferase 1)
- LYRM1 (LYR motif containing 1)
- PLSCR4 (phospholipid scramblase 4)
- CASP10 (caspase 10)
- CHL1 (cell adhesion molecule L1 like)
- BID (BH3 interacting domain death agonist)
- ATP6V1D (ATPase H+ transporting V1 subunit D)
- SPICE1 (spindle and centriole associated protein 1)
- PRODH (proline dehydrogenase 1)
- TAF7L (TATA-box binding protein associated factor 7 like)
- ASPN (asporin)
- ADAMTS7 (ADAM metallopeptidase with thrombospondin type 1 motif 7)
- HAND2 (heart and neural crest derivatives expressed 2)
- SQLE (squalene epoxidase)
- PLXNA1 (plexin A1)
- RXYLT1 (ribitol xylosyltransferase 1)
- IDH2 (isocitrate dehydrogenase (NADP(+)) 2)
- SNAPC3 (small nuclear RNA activating complex polypeptide 3)
- DNAH9 (dynein axonemal heavy chain 9)
- GNRHR (gonadotropin releasing hormone receptor)
- TAT (tyrosine aminotransferase)
- FERMT2 (FERM domain containing kindlin 2)
- CLDN18 (claudin 18)
- SRPK3 (SRSF protein kinase 3)
- SLC30A10 (solute carrier family 30 member 10)
- PLP1 (proteolipid protein 1)
- PLEKHH3 (pleckstrin homology, MyTH4 and FERM domain containing H3)
- ADCK2 (aarF domain containing kinase 2)
- CTAG2 (cancer/testis antigen 2)
- PODXL (podocalyxin like)
- ADCY9 (adenylate cyclase 9)
- CD8B (CD8 subunit beta)
- TP53BP1 (tumor protein p53 binding protein 1)
- PLXDC1 (plexin domain containing 1)
- SPPL2B (signal peptide peptidase like 2B)
- B4GALT7 (beta-1,4-galactosyltransferase 7)
- AGPAT4 (1-acylglycerol-3-phosphate O-acyltransferase 4)
- LRFN4 (leucine rich repeat and fibronectin type III domain containing 4)
- RAB3GAP1 (RAB3 GTPase activating protein catalytic subunit 1)
- CCN2 (cellular communication network factor 2)
- POLR3F (RNA polymerase III subunit F)
- TMCO1 (transmembrane and coiled-coil domains 1)
- LMF2 (lipase maturation factor 2)
- CALM1 (calmodulin 1)
- RECK (reversion inducing cysteine rich protein with kazal motifs)
- KIAA0509
- RFX1 (regulatory factor X1)
- WWC2 (WW and C2 domain containing 2)
- NQO2 (N-ribosyldihydronicotinamide:quinone dehydrogenase 2)
- SLC38A7 (solute carrier family 38 member 7)
- PPP1R14B (protein phosphatase 1 regulatory inhibitor subunit 14B)
- AURKA (aurora kinase A)
- TMEM109 (transmembrane protein 109)
- LPGAT1 (lysophosphatidylglycerol acyltransferase 1)
- CLEC1B (C-type lectin domain family 1 member B)
- FUT6 (fucosyltransferase 6)
- KNG1 (kininogen 1)
- RFPL2 (ret finger protein like 2)
